etifenin-2838
Homo sapiens, Harmonizome dataset CMAP Signatures of Differentially Expressed Genes for Small Molecules

Set type: small molecule perturbation
Association: gene-small molecule associations by differential expression of gene following small molecule perturbation
Measurement: gene expression by microarray

Increased expression (99):
PSG6 RABGAP1 ITPR2 BRF1 ZNF484 KDM8 NPFFR1 IRF6 CASP2 EML2 SUZ12P1 ADGRG1 TSPAN5 MNMIP1 ATM PARD6B PLA2G4C TNK2 MST1 ADAM22 KDM4B RNFT1 TMT1A LGALS9 HDAC7
RALGPS2 GNL3L ADAP2 STK17B DST JAK2 PRKAR1B PGLYRP4 FGFR1 ST3GAL2 CACNA1H PIM1 MYL6 CD247 FGD1 YIF1B ZNF652 FGF5 DDX3Y MPP3 PPARD SH3BP2 NOD1 CAMSAP1 CAPN15
MED18 ABCA7 PRKDC BAIAP3 USP34 CFLAR N4BP1 YIPF4 ATF7IP DNAJA4 PPIL2 S100A9 UBE3A S100A8 HLA-DPA1 OR12D2 CCDC134 RNF19B FFAR2 IRS2 ATP6V1C1 ACSL5 UBQLN4 MICAL2 PKP2
WIZ IL1RAPL2 ZFYVE9 ITPK1 HFE GUSBP3 ADAM19 GINS4 ZMIZ2 H2BC15 PMS2P3 EIF1 PDLIM7 C10orf95 KCNN1 PHLPP2 MAOB KRT38 RNF122 ZNF804A EPN2 MYL4 STS CLN8

Decreased expression (98):
- TTLL1 (TTL family tubulin polyglutamylase complex subunit L1)
- DMXL1 (Dmx like 1)
- DNMT3A (DNA methyltransferase 3 alpha)
- FCHO1 (FCH and mu domain containing endocytic adaptor 1)
- SPINK4 (serine peptidase inhibitor Kazal type 4)
- SLC35C1 (solute carrier family 35 member C1)
- METTL16 (methyltransferase 16, RNA N6-adenosine)
- SULT2B1 (sulfotransferase family 2B member 1)
- MNX1 (motor neuron and pancreas homeobox 1)
- LINC00115 (long independently transcribed non-coding RNA 115)
- SIDT1 (SID1 transmembrane family member 1)
- MBNL3 (muscleblind like splicing regulator 3)
- CEP72 (centrosomal protein 72)
- TUBG2 (tubulin gamma 2)
- LRP5L (LDL receptor related protein 5 like (pseudogene))
- NT5E (5'-nucleotidase ecto)
- B4GALNT1 (beta-1,4-N-acetyl-galactosaminyltransferase 1)
- TARBP2 (TARBP2 subunit of RISC loading complex)
- PLCXD1 (phosphatidylinositol specific phospholipase C X domain containing 1)
- CLCF1 (cardiotrophin like cytokine factor 1)
- CYP1A1 (cytochrome P450 family 1 subfamily A member 1)
- TAGLN (transgelin)
- ZBTB39 (zinc finger and BTB domain containing 39)
- GPRASP3 (G protein-coupled receptor associated sorting protein family member 3)
- IGFBP2 (insulin like growth factor binding protein 2)
- SPAG4 (sperm associated antigen 4)
- SEMA4A (semaphorin 4A)
- WDR91 (WD repeat domain 91)
- PLA2G12A (phospholipase A2 group XIIA)
- SLC25A23 (solute carrier family 25 member 23)
- MFAP2 (microfibril associated protein 2)
- POR (cytochrome p450 oxidoreductase)
- LRRC37A2 (leucine rich repeat containing 37 member A2)
- MAST3 (microtubule associated serine/threonine kinase 3)
- CEP170B (centrosomal protein 170B)
- ZSCAN31 (zinc finger and SCAN domain containing 31)
- SERPINA5 (serpin family A member 5)
- CASP3 (caspase 3)
- TMEM254 (transmembrane protein 254)
- MCOLN3 (mucolipin TRP cation channel 3)
- SUV39H1 (SUV39H1 histone lysine methyltransferase)
- ATP13A2 (ATPase cation transporting 13A2)
- GNL3LP1 (G protein nucleolar 3 like pseudogene 1)
- ASPSCR1 (ASPSCR1 tether for SLC2A4, UBX domain containing)
- PSME3IP1 (proteasome activator subunit 3 interacting protein 1)
- TRIM5 (tripartite motif containing 5)
- LRRC61 (leucine rich repeat containing 61)
- RAD54L (RAD54 like)
- ARHGAP10 (Rho GTPase activating protein 10)
- FAM53B (family with sequence similarity 53 member B)
- NRGN (neurogranin)
- SPIDR (scaffold protein involved in DNA repair)
- SNX15 (sorting nexin 15)
- H2AC14 (H2A clustered histone 14)
- TMEM115 (transmembrane protein 115)
- CILK1 (ciliogenesis associated kinase 1)
- NUS1P3 (NUS1 pseudogene 3)
- CLCN2 (chloride voltage-gated channel 2)
- PNPLA6 (patatin like domain 6, lysophospholipase)
- PCBP4 (poly(rC) binding protein 4)
- ACYP2 (acylphosphatase 2)
- YEATS4 (YEATS domain containing 4)
- SUPT3H (SPT3 homolog, SAGA and STAGA complex component)
- CLN6 (CLN6 transmembrane ER protein)
- SLC26A2 (solute carrier family 26 member 2)
- BCOR (BCL6 corepressor)
- LINC00339 (long independently transcribed non-coding RNA 339)
- KIF13B (kinesin family member 13B)
- RNF2 (ring finger protein 2)
- GIT1 (GIT ArfGAP 1)
- LOC202181
- SLC12A8 (solute carrier family 12 member 8)
- FBXL2 (F-box and leucine rich repeat protein 2)
- MAP3K14 (mitogen-activated protein kinase kinase kinase 14)
- HYI (hydroxypyruvate isomerase (putative))
- IP6K1 (inositol hexakisphosphate kinase 1)
- ZBTB48 (zinc finger and BTB domain containing 48)
- FAAH (fatty acid amide hydrolase)
- HDAC11 (histone deacetylase 11)
- TMUB2 (transmembrane and ubiquitin like domain containing 2)
- H4C4 (H4 clustered histone 4)
- KCNF1 (potassium voltage-gated channel modifier subfamily F member 1)
- GPATCH2L (G-patch domain containing 2 like)
- EHMT1 (euchromatic histone lysine methyltransferase 1)
- KLHL25 (kelch like family member 25)
- NR1H2 (nuclear receptor subfamily 1 group H member 2)
- RPRM (reprimo, TP53 dependent G2 arrest mediator homolog)
- AGO1 (argonaute RISC component 1)
- MTG1 (mitochondrial ribosome associated GTPase 1)
- AP1B1 (adaptor related protein complex 1 subunit beta 1)
- CGREF1 (cell growth regulator with EF-hand domain 1)
- RPAP2 (RNA polymerase II associated protein 2)
- SMG9 (SMG9 nonsense mediated mRNA decay factor)
- VWA1 (von Willebrand factor A domain containing 1)
- STBD1 (starch binding domain 1)
- ARID3A (AT-rich interaction domain 3A)
- HSPA1L (heat shock protein family A (Hsp70) member 1 like)
- ID3 (inhibitor of DNA binding 3)
